SIX5 (DataSet_02_78)
Homo sapiens, KnockTF

Method: differential expression after knockdown or knockout of a transcription factor or cofactor; direction is not given

Most changed genes, in the source's order (500):
CHIT1, MPPED2, CHRFAM7A, HOXD3, ATP6V1G2, PARVG, KCNQ2, ADAMTS18, OTOF, PKHD1L1, NSG2, GABRA2, FRY, PRTG, GEM, ISM2, OGN, SIDT1, LINC02249, RAX, ABCB4, COL1A2, PAG1, RNF112, CREB3L3,
MRO, DCC, PRKCH, TFEC, ZMAT4, EFEMP1, KIF25, HAL, TMEM132B, DPYSL5, FAT3, PCDH10, MBP, LGI1, HAVCR2, CDH8, SLC36A2, MYO3A, NPFF, PAX5, ZFP28, RYR2, IL7R, MDFI, C16orf89,
ARHGEF5, RPPH1, CACNA1D, B3GALT5, TCL6, PLSCR4, COL20A1, CYP4F2, VCAN, MYH15, SPATA6, SIGLEC5, PTPN3, RFX4, SAG, ASXL3, ADAM18, KCNH6, PODN, ABCG2, ADAM28, MED12L, SLIT2, ARSI, CHRNA3,
SOX7, ARPP21, ZNF423, GABRB2, TFAP2C, ABCC6P1, KC6, FHL1, FZD6, KLK4, MS4A3, CADPS, SLC16A11, HEATR4, NRXN3, MASP1, DCLK1, FCGR3B, MAF, MUC17, SLC6A4, ENPP2, B3GAT1, PATJ, NEUROG2,
ZFP2, GOLGA6B, ECT2L, KRT1, TRIM31, RAET1K, TMOD4, ESR1, GABRA4, RARRES1, DSC3, TNS3, SLC25A27, SHE, DNAH2, LOC100128398, SH3RF2, TBC1D28, TSHZ3, SLC14A1, SCN1A, LRRC38, CHRM1, USH2A, SLC4A4,
DPP6, ABCC3, MGAM, PMEPA1, CX3CL1, F13A1, RSPH10B, ARHGEF4, BDH1, CD300A, IGFBP3, FBXO15, LOC100268168, PLA2G4D, MIR17HG, TG, HNF4A, CDK15, PDX1, CACNA1C, LRGUK, STEAP2, ADAMTS15, LRRC15, KBTBD11,
OLIG3, JAKMIP3, DAB2IP, AMBN, MYL7, CRIP3, CFTR, FAM20C, SIGLEC6, LMO3, GNLY, MLPH, CYP17A1, LRRC19, DDX43, MYL11, RND3, ELSPBP1, LRP2, LOX, C1orf21, TBX3, HUNK, LGI2, OTOA,
STOX2, NAALADL2, MDGA1, TIMP4, ABCA10, LILRB4, CNGA1, LY6G6C, SLX1B, MTUS2, ABCG5, SEPTIN4, TSSK2, EPB41L4A, CLDN2, PCARE, IL1RAP, KRT42P, GADD45B, ATP4A, CDH26, ZNF827, MEGF11, UNC5B, UTS2R,
CRIP2, PKD2L2, DNAH6, STEAP4, MATN3, DSG3, KIAA0319, PRDM5, SYT8, CADM3, GRIK2, ABCA1, VAT1L, RBM44, CCBE1, LSAMP, PCLO, EFCAB6, SAMD13, KNDC1, GSTM5, HKDC1, OCLN, SCNN1A, PLCB4,
TUBA3E, SELPLG, PDZK1, DNAI3, SLC38A3, SCARNA13, KMO, TNC, PDE1A, ATP1A4, DLL1, LTA, PCOLCE2, MACROD2, ZBTB43, RPSAP9, FCGR2B, TYROBP, PROK1, GPHA2, ZIC1, BNC2, EFCAB5, LRRK1, TTLL10,
GLOD5, IL6R, CYP4X1, VEPH1, SIGLEC10, CACNG4, FAT2, CHN2, CDH6, NID1, KLHL31, SMO, PLPPR1, MKX, SCHIP1, PRSS12, PARM1, TMEM119, RUFY4, CDKL1, FGF8, CACNA2D4, PRDM16, HTRA3, OLFML1,
BACE2, NRXN1, SYCP3, TTC23L, KRT222, DMGDH, RBM24, FLACC1, SLIT3, CCDC80, FGD3, CD44, GRAMD1B, PACRG, MMRN1, FCER1G, LOC442497, AP1M2, CMTM7, KLHDC7B, COL16A1, NEFM, FCN3, TP63, CIMIP2A,
CYP46A1, TCN1, CTAG1B, CCN6, NPM2, CLMN, BMP7, PRSS8, H4C2, PRAP1, RASGRF1, ZNF532, IMPG1, SLC4A9, BCL11A, MYO5C, MTUS1, STARD13, SIX3, NOVA1, ADCYAP1, FCRL5, MUC4, SLC26A7, PCDH15,
GFRA1, ABCA9, SH3RF1, ADAMTS1, B3GALT2, NLRP3, CXCR1, TTC16, ERBB4, C9orf50, ZFP3, FAM9C, SELL, MAGEB16, ZNF781, PSG4, LILRA2, SIGLEC9, FAM170B, LFNG, SH3BP4, CNGA4, PRSS2, PEAK3, NAV2,
H1-3, SULT1A4, KIRREL3, CELSR1, CAP2, DNAH12, ZFP91-CNTF, SPRR2D, LAMB3, HTR7, FREM2, DIP2C, NPAS3, HAP1, AKR1B10, VSIG8, LOC100130950, DNAI7, MOBP, PRPS1L1, PDCL2, GPR174, PSG9, CLEC3B, DUSP21,
LTF, IL20RA, CCR2, SPTBN5, HECW2, AFF2, NPY5R, GLB1L3, FAM107A, SCNN1B, RIN3, CCDC68, SEMA3D, SCUBE2, GDAP1L1, ARSD, PI16, RNF125, ABLIM3, PLD5, C22orf23, SEMA3G, FGFR2, TNFRSF11A, EYS,
MYBPHL, GALR2, DNAH5, CAMK2A, PDE6A, HCN4, FAM151B, MIXL1, PGBD3, IL2RB, CPZ, TOX2, S100A14, CSF2RB, LMCD1, GNAT2, TMPRSS5, LOC100128164, FBXO16, RNASE6, CARD18, ZNF135, RGL3, MSH4, IPCEF1,
LILRB1, DPYSL3, CSH1, PAQR5, KLK3, BEST4, ZNF462, PSD3, SLC6A1, NRG1, PTH1R, GRIK3, VWA3B, ZHX2, BHLHE22, TMEM132E, RGS6, ZNF829, TMEM220, CC2D2B, LOC339803, PTX4, ADRA2B, FCRLA, DIRAS3,
TLE2, OR2A4, LRRC25, LRRTM1, MAP1S, DCN, IRAG1, CLEC4M, PIWIL3, RBMS1, FERMT1, JAG1, RASSF8, BMP2, C20orf173, PPP1R3A, NLRP4, CMTM5, HSF5, KIF19, ATAD3C, SLC8A2, MEIG1, FYB1, FER1L4,
S1PR4, RGL4, KCNS3, IRF5, KCNG1, DLK1, PAK3, CYTIP, MUC5B, DMRT2, BASP1, AJAP1, C10orf105, NACA4P, HP, LGMN, EGFLAM, TECPR2, GNMT, NOX5, IL34, BICDL2, OR1F2P, TSTD1, CHADL
